Modification Maps Mescs State GSE120376 1
Mus musculus, Enrichr library RNAseq Automatic GEO Signatures Mouse

Study: GSE120376
Set type: genes differentially expressed between conditions of a GEO RNA-seq study

Up-regulated or higher (250):
Serpinb9b, Vim, Dab2ip, Pdzd2, Eed, Rtn4, Tsku, Bcl11a, Evx1, G2e3, Kctd1, Hps3, Ifnar1, Rbm43, Pcolce2, Arl6ip5, Socs3, Serpina3i, Rnf24, Sulf1, Tfeb, Tsc22d1, 9330159F19Rik, Plec, Urah,
Grhl2, Aff1, Hmces, Rasa2, Cdc42ep4, Amer1, Epas1, Prr13, Plxnb2, Plekha2, Cdk6, Sox11, Foxo1, Pou4f2, RP23-316L10.2, Tyro3, Slc20a1, Psd3, Fgf17, Prlr, Neurog3, Inava, Emp1, Otx2, Lamc2,
Mtcl3, Zdhhc9, Zfp459, Pkp2, Cripto, Chmp4c, Lifr, Ildr1, Pla2g7, Dnah8, Spta1, Klf8, Gjb4, Slc27a2, Pros1, Slc44a2, Htra1, Zfp992, Gjb3, Prrg4, Vstm2a, Gng2, Rcn1, Mpzl2, Gfra2,
Ptprj, Glul, H2az1, Fzd5, Arid5b, Exoc3l, Snai3, Rigi, Hip1, Smad7, Igsf10, Gap43, Pnma2, Niban2, Morc1, Gm10259, Socs2, Gcnt2, Gmnc, Nova2, Tal1, Abcg2, Maml2, Dnmt3b, Ly6g6e,
Slc17a9, Ptk2b, Adamtsl1, Cyp2s1, Mfap3l, Vwa5a, Yes1, Gbx2, Fos, Jakmip2, Igsf9, Esyt1, Ckap4, Zmat4, Map3k9, Stat3, Lrrc34, Smad3, Thsd1, Spn, Esrp2, Kcnj3, Trp73, Mb21d2, Myo1c,
Tgm3, Ahnak, Lmna, Zfp36l1, Sall1, Gna14, Kctd12b, Jag1, Zfp59, Pid1, Elk3, Dapp1, Foxd3, Grem1, Rasgrp2, Fut9, Fmn2, Pde1b, Sfrp1, Epha4, Picalm, Nefl, Fcgr2b, Itga6, Lama1,
Zbtb7b, Sh3gl2, Klf4, Fgf10, Smarca1, Lypd6b, Tspan14, Phldb1, Tmem131l, Syngr3, Nhsl3, Utrn, Dapk1, Btg2, Emb, Tspan5, Klf5, Sgk1, Rragd, Parp14, Uchl1, Sfmbt2, Gpr83, Efnb2, Frrs1,
Myb, Gad1, Ctxn3, Podxl, Ngfr, Apol6, En1, Lef1, Abca1, Icosl, Shroom4, Pak6, Septin9, Sec14l1, Slc7a3, Map1a, Helb, Mitf, Slc30a1, F2rl1, Iffo2, Zfp991, B3galnt1, Trim2, Spp1,
Efna4, Cdh2, Ndrg1, Etv6, Armcx1, Ctnnd1, Vrtn, Rassf9, Cd81, Pwwp2b, Spry2, Fgf15, Fgfbp1, Trim8, Cxadr, Mtus1, Rlim, Mcf2, Kcns3, Ncam1, Bid, Tacc2, Acsbg3, Dclk2, Rab30,
Cish, Htr1b, Bmp8a, Thy1, Irak3, Mycn, Pim2, Steap4, Spink1, Stx3, Dpysl5, Esam, Mcam, Ctbp2, Pmel, Gpc3, Eya1, Cers4, Nav1, Ccdc85a, Efna3, Arhgap23, Gjb5, Fzd10, Mcc

Down-regulated or lower (250):
2610528J11Rik, 4930526A20Rik, Aard, Abl1, Acp5, Acp6, Actn3, Adcy5, Adgra2, Adgre5, Adgrg5, Aebp2, Aifm2, Alpl, Ammecr1l, Amotl1, Ankrd44, Ano1, Aqp3, Arhgef10, Arhgef26, As3mt, Atg4d, Atp11b, Atp2a2,
Aurkc, Bcl2l11, Brsk1, Cacng6, Calcoco2, Camk1, Camk2n1, Capn3, Ccdc102a, Ccdc120, Ccdc88b, Cd37, Cdk15, Cdx1, Cemip, Cgnl1, Chd7, Chsy1, Cidea, Cldn19, Clgn, Cnnm2, Cntfr, Col6a5, Col9a2,
Cotl1, Cpne5, Cpt1a, Csn3, Csnk1e, Cuedc1, Cyp26a1, Dag1, Dcaf12l1, Dchs1, Dedd, Dennd2c, Dhrs3, Dhx32, Dleu7, Dmrt1, Dnm2, Dnmt3a, Dock6, Dok4, Dpp4, Dppa2, Dusp16, Dusp5, Dusp9,
Efnb3, Elavl3, Elf3, Elovl6, Enpp4, Epb41l1, Eva1a, Fam131c, Fam81a, Fbln1, Fndc3b, Folr1, Foxa1, Foxn4, Foxp1, Gabarapl2, Gca, Gcm1, Gfra1, Gjb1, Gm12463, Gprc5a, Greb1l, Grm2, Gys1,
H2-T13, Hbegf, Helz2, Hivep3, Hoxa1, Hoxa4, Hoxa5, Hoxb1, Ifngr1, Il33, Inhbb, Iqgap3, Irf5, Itch, Itga5, Itpk1, Kazn, Kbtbd11, Kcnk4, Kit, Ksr1, Kyat3, Lasp1, Ldlrad3, Letmd1,
Lnx2, Lpar5, Lrfn1, Lrrk1, Map7, Med14, Megf11, Meltf, Mgat3, Mobp, Mpc1, Msi1, Msx2, Myo1e, Ncmap, Nhsl1, Nol4l, Notch4, Nphs1, Npr1, Nr2c1, Nr6a1, Nrip1, Nt5e, Nudt4,
Oaz2, Odad4, Oprd1, Oxnad1, Pacsin1, Pbx1, Pbx2, Pde4a, Pdgfrb, Pecam1, Phlda1, Pigk, Pim1, Plekha6, Plk3, Plxna4, Pmepa1, Porcn, Pou2f2, Pptc7, Prdm14, Prrt3, Prx, Rai1, Rarb,
Rasa4, Rbp1, Rhd, Rhobtb1, Rnf13, Robo4, RP24-370L8.11, RP24-96C7.7, Rpa1, Ryr1, Scube3, Sec22c, Sema3e, Sema4g, Sesn1, Shisa7, Shisa8, Ski, Slain2, Slc15a1, Slc43a1, Slc6a1, Slc6a16, Slx1b, Smpd4,
Smyd2, Smyd4, Sntb2, Spred2, Spsb1, Srcin1, Add1, Srms, Steap1, Steap2, Steap3, Stox2, Stra8, Tal2, Tamalin, Tbx3, Tcp11, Tead2, Themis2, Tinagl1, Tle6, Tm7sf3, Tmem181a, Tmem181b-ps, Tmem191,
Tmem229b, Tmem231, Tmtc1, Tnfrsf13c, Tnfrsf19, Tnfsf12, Tnfsfm13, Traf3ip2, Tspan9, Ttc7b, Ttll3, Ttll6, Uck1, Wdr91, Wnt8a, Wt1, Xylb, Zbtb7c, Zfhx2, Zfp777, Zfp827, Zfyve28, Zmiz1, Zmym3, Zswim6
